Organism: Homo sapiens
Source: BioGRID ORCS
Library: Avana (CRISPRn, knockout, Cas9)
Format: Pool, negative selection
Genes scored: 17670
Analysis: CERES
Hit criterion: Score.2 (FDR) < 0.05
Study: Meyers RM (2017), PMID 29083409

Hits (2070):
RPL37, PSMB3, RAN, POLR2L, EEF2, AIRIM, BUB3, SS18L2, RPL12, H3C15, RACK1, PSMA3, RPL23, POLR2J, KIF11, SNRNP200, PSMD7, RPL11, YRDC, CHAF1B, CCT3, LUC7L3, WDR82, CDC123, TBC1D3C,
EIF2S1, FAU, SNRPD1, VPS25, RPS20, SNRPB, UTP4, CDC45, PSMA6, SF3B4, RPL9, RPS13, PSMD14, SARS1, GINS2, ATP6V1B2, ESPL1, MMS22L, TRMT112, PAFAH1B1, RRM2, PRPF19, DPAGT1, UTP15, SNRPF,
WDR43, TXNL4A, TCP1, NIP7, PSMB4, POLE2, MED30, PSMA1, KPNB1, PDCD2, CHEK1, TIMM10, AFG2B, NCBP2, PCNA, RNPC3, CDCA8, CCT4, CDC16, MED11, SNAPC5, RUVBL1, LRR1, PHF5A, RPP21,
YARS1, FARSB, TUBB, DCLRE1B, SPC24, RPL4, DONSON, CDC27, SRSF2, HNRNPH1, ATP6V0C, RPS11, RFC3, POLR2I, SF3A2, RRM1, ANKLE2, SF3A1, TIMELESS, SNRPA1, PFDN2, RPS29, ETF1, LONP1, SMU1,
POP5, TOP2A, PRKRA, NUP43, NEDD1, RFC2, ATP6V1F, SUPT6H, PLK1, XPO1, POLR3A, SBDS, CDK1, PSMD4, ACTL6A, PSMB5, DTYMK, POLR2A, RPS9, KARS1, SYS1, POLR3K, MED9, PPWD1, WDR18,
PRELID1, PDRG1, HNRNPK, FBL, DHX37, VCP, COPB1, MASTL, WEE1, RPLP2, RPL10A, DBR1, CDC7, RAE1, NELFB, MIS18A, AARS1, RBM25, AK6, NOL10, MAK16, XRCC6, RPL32, BUD31, SNAPC1,
CDK7, ATP6V1A, CCNA2, MTBP, RPL27, DYNLRB1, POLD3, LSM2, ANAPC11, RPS3, DNAJC17, RNGTT, ZMAT2, EIF3G, COPA, DDB1, DUT, INTS3, RPS8, POLR3H, PELP1, PSMA7, EFTUD2, NCAPG, SDE2,
MED8, SF3B3, POLR1C, ZPR1, PCBP2, RPAP1, NUDT21, GEMIN5, POLR2C, RPLP0, CDC5L, RBM22, RPL19, TARS1, SF3B5, CHMP6, YARS2, GUK1, GSPT1, HSPE1, PUF60, PPP1R12A, RPL8, PDCD11, GPN3,
PRPF8, PSMA2, CDC20, SAE1, DDX49, HSPA9, MARS2, SRSF7, SOD1, SNRPD2, UBE2N, PSMA5, RPS16, OSGEP, DAD1, DDX56, SRP14, SF3B1, ELOB, RPL35, RUVBL2, TUBGCP2, RPS6, MRPL33, IMP3,
RPL18, RPAIN, RACGAP1, CDC23, NACA, ELP5, RABGGTA, CLTC, NOP58, FEN1, SFPQ, HEATR1, WDR74, LTO1, PSMG4, POLE, RPA1, SF1, MCM7, VHL, MYC, COPG1, OIP5, CIAO1, RSL24D1,
TSR1, SNRPE, RRP12, ATP2A2, POLR2D, HYOU1, SMC2, POLR2B, POLR2E, GINS1, WDR5, TTC27, PPP1R8, RPS19, NEDD8, SAP30BP, INTS11, RPL17, MTREX, NCBP1, DDX55, EIF4A3, NUP85, ALDOA, CHMP4B,
LYRM4, RPL7A, DHX33, MED1, SPOUT1, CUL1, FBXO5, CNIH4, CENPK, PWP2, RPS28, ACTR2, NHLRC2, ATP6V1G1, TRIAP1, CENPW, ZNHIT2, BIRC5, COPS6, CDK9, SAP18, EIF3B, GARS1, PRPF38B, EXOSC8,
EIF3A, CIAO3, DHDDS, HDAC3, TAF6, EIF3E, RPS15A, NFS1, SNU13, MRPL21, RPP40, TAMM41, MAD2L2, EIF3D, RPN1, TRAPPC3, NOP9, TBC1D3H, CPSF4, MCM2, SEC61A1, WDR75, ANAPC4, SNRNP25, PCBP1,
PRPF38A, WBP11, CSNK2B, SRSF11, CDC42, SNW1, UBL5, CNOT3, DTL, PKMYT1, IPO9, ARMC7, GTF2A2, SMN2, RPL24, LETM1, SLC39A7, MCM5, NOC3L, EIF6, ARIH1, RPL7, PMPCB, USP5, PRC1,
CCT2, HINFP, CHMP5, SBNO1, MRPS23, USP36, RBM14, EIF5, TAF1C, MVK, DDX41, PRMT5, RPL14, IARS2, ALG2, RCC1, POLR3B, RBM8A, MARS1, CPSF1, XAB2, PSMD3, HNRNPC, RPA2, XRCC3,
DDX42, NAE1, ISCU, U2AF2, RPS17, SSU72, HAUS5, BUB1B, RPS25, RPL31, IARS1, CIAO2B, PSMB6, ELP6, MSTO1, PHB2, RBM39, RAD9A, MED6, PMVK, SLU7, TXN, VMA22, GPN2, MRPL57,
TBCB, CLNS1A, RRS1, UFM1, RMP64, DNM2, NSF, GPN1, NCAPD3, TERF2, BRF2, INTS9, RPL27A, HSPA5, ORC6, THAP1, NOC4L, CHMP2A, GGPS1, ALG11, GRB2, ILF3, EXOSC4, POLR1A, DCTN5,
NOL6, DHX8, MRPL10, SNRNP40, PPA1, EIF3M, NUP205, RBBP5, CARS1, TRRAP, ACTB, MDN1, SF3B2, ANAPC2, NSMCE1, ST20-MTHFS, PPP4C, ECT2, UBTF, DNAJC9, NAA15, UBR4, PSMC5, RPS14, HIRA,
PCF11, RFT1, CHERP, DYNC1H1, CDK2, DPH3, TRAPPC1, KTI12, MMS19, PPP1R2, PAM16, NOP16, TOMM22, TRAF2, CRCP, NUP88, ATP6V0B, RSL1D1, EIF2B3, CTCF, LRPPRC, TARS2, PFDN1, TONSL, IMP4,
RPS27A, ANAPC15, NUS1, VPS41, TINF2, PSMD6, BCL2L1, EIF1AD, PRIM1, UBE2M, XRN2, GRWD1, ARL2, CPSF3, EARS2, DDX54, SUPT5H, PTPMT1, SEC13, NVL, RPP30, EIF3CL, RAD21, PABPC1, MED26,
TRNT1, NOP2, HARS2, PSMA4, PTPA, SF3A3, PMPCA, MED17, ILF2, HNRNPU, SRSF3, RPL18A, PSMD13, MVD, GTF3A, PRMT1, DHX15, PRPF3, PRPF6, NUP93, MTOR, BRIX1, MED22, FOXD4, PSMC6,
DDX47, MRPS21, NOP56, COPS5, PPP1R7, WDR77, CHD4, DBF4, DYNC1I2, RPA3, TAF5, NOL9, NOB1, MCM4, GAPDH, KRR1, TICRR, MIS18BP1, SMC3, URB1, QARS1, SNAPC2, PRPF31, PKM, STRAP,
NIFK, CWC22, EIF3I, PPP2R1A, POP7, TPI1, RAD51D, SNAPC3, PAK1IP1, TPX2, FXN, IK, ECD, PFDN6, RPL38, FDXR, H2BC11, WARS1, NARS1, NOTCH2NLA, CTU2, YJU2, TPR, COPB2, YKT6,
PSMB1, PMF1, EIF2B2, DNAAF10, GINS3, GTF2E1, KIN, LSM8, TANGO6, RNMT, CCAR1, EXOSC2, SRBD1, SUPV3L1, SYMPK, ELP1, CFAP298, EXOSC6, UTP20, PSMC3, WDR3, THOC3, ZNF830, NUP133, RPS12,
ERH, TRAPPC8, BUD23, U2AF1, PYROXD1, NCAPG2, THOC7, TERF1, TBCA, FMC1-LUC7L2, RPL3, GRPEL1, DHPS, NRF1, KDM2A, CDIPT, PHB1, ELP3, CACTIN, EXOSC10, UFD1, COPZ1, DMAP1, CMPK1, SENP6,
MNAT1, CCNH, WDHD1, GNB1L, RABGGTB, RRN3, PSMG3, ROMO1, EIF3F, NAA50, AURKB, MRPL43, PSMB2, VARS1, CPSF2, MTG2, POLR2K, PPIL4, RPS24, SRP54, BOP1, HARS1, PCID2, NDOR1, NDC80,
METTL16, HMGCS1, EIF3H, KIF23, PRPF40A, CINP, TUT1, ALG14, MRPS11, FCF1, MAT2A, H3C13, TEN1, SKP2, EEF1A1, URM1, RPL5, TNPO3, BYSL, GPS1, RGPD6, H2AC20, WDR7, PPAN, MRPL27,
EIF4A1, ACTR8, RBM48, MCM6, XRN1, DDX51, TRAPPC4, CENPN, UBA3, TRAIP, SSRP1, LSG1, RBBP6, NCAPH2, SNRPG, EEF1G, ELL, EP400, INTS1, CAPZB, VPS33A, TXNRD1, VPS28, RAD51, CFLAR,
RPL23A, CDT1, SMG1, WDR55, RNASEH2C, SACM1L, CHCHD4, METTL1, PPP1CA, PPP6C, HAUS1, TMED7, AURKA, SNRPC, SMG6, RPS3A, CHAF1A, MCM3, TAF7, MRPL20, KANSL3, PSMG2, RPLP1, DPH5, MYH9,
SRSF10, SGF29, HNRNPM, RPL13, DDX24, PSMD1, MRPL18, MOCS3, MRPL49, MRPL15, CSE1L, WDR12, PSMB7, POLR1F, MED18, CLP1, CDH2, EPRS1, ZBTB11, TOP3A, ALG1, PELO, LARS1, DNAJC11, HSPE1-MOB4,
ACTR6, FNTB, CMTR1, FAM25G, TOE1, SNIP1, SHQ1, GTPBP4, SRSF1, AGAP6, DOLK, GTF3C6, RTCB, TTI1, TUBG1, RIOK2, DDX10, MFAP1, SYF2, MRPL53, UBE2L3, ZMAT5, RUMY2, CIAPIN1, RARS2,
AFG2A, RELA, URI1, BANF1, TLN1, KCMF1, SPC25, SCAP, GTF2B, NAPA, AARS2, INCENP, HSCB, EXOSC7, BMS1, ZCRB1, E2F3, NOP10, RPL36, PPP1R10, SON, ADAR, TAF8, H2BC4, NUTF2,
ACTR5, SEM1, IPO7, RPL6, RPRD1B, DENR, SLC7A6OS, GEMIN6, DIS3, MRPS6, SMC4, EEF2KMT, PABPN1, IPO13, AQR, SCFD1, AQP7, NMD3, TP53RK, CTNNBL1, HMGCR, USP7, DDOST, MED7, NPLOC4,
TOP1, BCLAF1, TOMM20, MTPAP, RPL37A, DARS1, PGD, SURF6, PSMD12, BRD4, ZNF207, MED28, VIRMA, LSM7, TELO2, CSTF1, UTP3, DERL2, DDX23, YEATS4, FAM86B1, POLR2H, METTL14, CRNKL1, PAXBP1,
UCHL5, SART3, RBBP4, LRRC37A3, NHP2, ESF1, UBA52, TARDBP, CDK11A, RAD51C, MRPL17, UBE2S, RANGAP1, CENPA, EWSR1, ZNHIT3, WDR1, CYCS, POLG, RBM19, TMA16, CHORDC1, NUBP1, INTS7, PTPN23,
SRFBP1, UTP18, SRRM1, PSMC2, RPS15, RBM28, RPP14, GOLGA6A, RPAP2, METTL17, MRTO4, POLD1, UBIAD1, MCM3AP, MRPS14, CDC37, MPHOSPH10, RPN2, CENATAC, FERMT2, AHCY, DR1, UTP23, PSMD2, PPP1R11,
GMPPB, MRGBP, TSEN54, MRPL12, BRF1, EXOSC5, ATP1A1, NXF1, MRPL32, UBC, PI4KA, XPO5, URB2, ATP6V1E1, VPS51, NRBP1, MRPL41, SLC35B1, CCT5, POLG2, HSPD1, DCTN3, COPS3, TRAPPC11, AKIRIN2,
ISY1, LARS2, COPE, CHCHD1, WDR48, ZBTB35, NAT10, PGS1, PSMG1, TBCC, NLE1, POLR1H, PRORP, PTCD3, TBL3, VMP1, MRPL16, ANAPC1, NFRKB, COX17, MRPL4, UBE2I, SNAPC4, FAF2, SNUPN,
RBM17, CEP131, INTS4, PLA2G10, UPF2, MRPS24, SUGP1, METTL3, RPS23, AFG3L2, RPL15, MED21, MRPS34, NUP62, TUBB8, SARS2, U2SURP, ZSCAN20, NRDE2, CKAP5, MLST8, PPP1R15B, POLR3F, TRIM37, ATP5ME,
POLD2, SNF8, GTF2H1, PNPT1, COG3, EIF2B4, OTOP1, H2AZ1, ZNG1B, RFC5, SMC5, LIN9, QRSL1, NPAT, SNRPD3, TSG101, GTF2A1, 729574, ACTR10, NIPBL, BORA, MRPL38, NOL12, PSTK, NPIPA1,
NBPF11, CCT6A, SNRNP70, COASY, DSN1, MYBBP1A, DDX11, NUP155, SRP72, EPN3, EBNA1BP2, CHTF8, ELAC2, ZNF217, NCAPD2, VMA12, POLR2G, TEX10, NFYC, NELFA, H2AC4, SASS6, DDX19A, LSM3, ITGAV,
RCL1, H2BC13, TOMM40, NUF2, DSCC1, RMI1, CYC1, TUBGCP4, RPS5, UBA2, CFL1, GTF2F2, LAMTOR2, POLA2, KRABD5, EMC3, UBE2C, ARCN1, PRRC2A, SNRNP27, NDUFAF8, GGTLC2, OR4F4, UBE2Q1, DOHH,
PET117, WNK1, HYPK, PIK3C3, ZNF559, SEH1L, PSMD11, THOC5, ORC1, H2AC12, PWP1, DCTN6, POTEG, POLR2F, COQ4, ATP5F1B, WTAP, UFL1, CDC6, TSPYL5, TOPBP1, CCDC86, RRP15, INTS5, NDUFS5,
COX7C, MRPS22, NUP160, PPP4R2, THAP11, ABCF1, HJURP, UBA5, HSD17B12, GNL2, BRD2, RRP1, SLC35B2, USPL1, POLR1E, ERAL1, GINS4, AAMP, COA7, ELP2, TPP2, SNRNP35, YTHDF2, C3orf38, SKIC8,
TWNK, MRPS18B, PDAP1, EPC2, RRP7A, AP2M1, PPARGC1B, NUP214, NFYB, RPS7, XRCC2, CSTF3, PHAX, PREB, MED4, KAT8, RNPS1, PDE4DIP, CCNL1, NDUFB6, KRTAP4-2, VPS13D, SOD2, MRPS5, TUBGCP5,
TCOF1, RPS2, NBPF3, NAA35, RPL26, RPS18, FTSJ3, RPF1, RIOK1, BCAR1, NDUFAB1, ATP5MF, ADSL, WDR24, AP2S1, STN1, PHF12, DNAJC8, TAF10, PCYT1A, RAD17, RBAK-RBAKDN, CTDP1, CCNB1, DDX5,
WDR83, COX19, TADA2A, ACSL3, HSF1, EIF5A, PDCD6, SART1, RPP25L, CNOT1, CWC27, ZC3H8, CFAP20, NEK2, BUD13, MRPL28, NCAPH, CENPH, IPO11, MRPL34, GNL3, TUBA1C, ACTR1A, ERCC2, ANAPC13,
REV3L, COPS4, CDCA5, HSPA14, EIF4G2, GTF3C2, HECTD1, FARS2, ZNF574, NAPG, TIMM13, RPS27, YPEL5, MRPL39, NSMCE3, TTI2, POLR1B, YJU2B, POLR3C, PPP1CB, THG1L, MCMBP, ATF4, SUGT1, STRN,
EFL1, MCL1, TMED8, PPRC1, DDX20, MAU2, GLE1, EGLN1, VPS18, PES1, E2F6, H2AC13, TGS1, HAUS6, PSMC1, LCMT1, ZNF492, PPIE, NUDT4, CFD, MRPL40, VPS54, GTF2H2C, ANAPC5, MED20,
GFER, ATL2, TAF4, SETD1A, TBP, HLA-C, SPCS3, NUDC, KRTAP5-7, GPX4, MRPL35, BRCA1, ANLN, EIF1, MRPS26, NOL7, SPDL1, DDX27, HNRNPL, SEPHS2, TFAM, KLC2, OR1J1, ADAT2, RPL17-C18orf32,
NR2C2AP, NMT1, ANKRD20A2P, SMG5, MRPS12, DCTN2, SAMD4B, ENO1, GLRX5, TSEN2, TBCD, MST1, CCNK, TPT1, TRNAU1AP, ATXN7L3, JAZF1, MAGOH, ARPC4, KRI1, TIPRL, SPCS2, METAP2, MRPL14, TTC4,
BANP, PTK2, ZFP69B, MED19, TFRC, BRK1, PAK2, NOP14, RPTOR, ALYREF, PDCD6IP, EIF4E, GPI, COX6A1, ABCE1, CNOT2, SUPT16H, BBLN, KLHL11, CDC73, SRCAP, TRA2B, MRPL55, NOL8, GTF3C5,
RNF31, MRPS28, DPM2, MAP3K7, MRPL46, EXOSC3, MRPS7, HMGN2, POU5F1B, NUP107, COX6C, CYB5R4, TXNL4B, HAUS4, LRRC37B, NUCLEOLIN, ZC3H18, DICER1, SEPSECS, PARS2, USP8, ARFRP1, NCKAP1, DPH1, POP1,
SLC25A3, TMEM258, ESS2, CHTOP, NDUFA8, SKA3, MIPEP, EXOSC1, DDX18, SPATA31A6, NUP98, POLRMT, KANSL2, MICOS10, TRIR, LSM11, POT1, OR4F21, GBF1, THOC1, MED25, DDX59, UBE2G2, ST20, TUBA1B,
ZFP90, ZC3H10, SRP68, HAMP, LSM4, MRPL48, CCDC174, PC, CRKL, H2AC18, TBC1D3B, TAF12, TSC22D2, ZNF676, PPM1E, GOLGA8K, MRPS9, UTP11, H2AC14, ATR, NSL1, HEMK2, ELMO2, STX5, HUS1,
PYM1, AHCTF1, ITGB5, MRPL36, CHMP3, NBPF15, H2AX, SRRT, OSTC, EIF2B1, CCDC59, GTF3C4, WDR70, MED29, SEC61B, H2BC6, COX11, ARGLU1, GTF2E2, SEC63, C19orf25, RPL34, ZNG1C, HNRNPR, COPS8,
ILK, CDK13, STRIP1, POLE3, ZNF506, LAMTOR4, TICAM2, TMED2, DPY19L2, NOM1, PNKP, CEBPZ, VARS2, SGO1, TRAPPC5, ZNF14, IFT70A, PLK4, NOL11, TLK2, RHOA, NDUFB10, FGF10, SF3B6, TTC1,
DNM1L, ATP5MG, NDUFAF3, ZNF687, SDC1, DRAP1, MRPL23, CRLS1, ARMC5, CDAN1, RANBP2, DNAJA3, ISCA2, DPH2, UNC45A, TFDP1, LIMS1, PGAM1, EFR3A, NOLC1, TRMT5, NDUFB4, SSB, RNF4, CPSF6,
TADA3, POLR3E, RBMXL1, RTF1, RARS1, RTRAF, TIPIN, GTF2H4, ACIN1, ZNF382, ARHGAP11B, TUBGCP3, PALM2AKAP2, CUL2, DLG1, INS, MRPL9, EEF1B2, BIRC2, RNASEH2A, STIL, RPUSD4, CEP43, PFDN5, GEMIN4,
CLSPN, BARD1, PFN1, HEATR3, OST4, EIF2B5, ANKRD36, GOSR2, PTAR1, TFB2M, MRPL24, PRPF4, EIF5B, MRPS16, VRK1, PPP1CC, C17orf58, DPPA5, RPSA, ATP5F1D, EXOC4, ZCCHC9, ATRIP, NOP53, UBAP1,
ZBTB17, TSFM, ATP5F1E, POLR3D, NKAPD1, GMPS, TRAF6, LTV1, C1QBP, AHCYL1, MYBL2, TAF2, PXN, DAXX, CENPS, RTF2, PSMD8, ARHGEF7, TRPM7, DNLZ, EIF2S2, PRPF39, DDX6, MARK2, MRPL45,
SPDYE1, UROD, PLGLB2, TWF1, ANKRD17, CYP2A13, AGAP5, GJA3, FARSA, MEPCE, PIK3CA, FIP1L1, H2BC21, MRPS10, SFSWAP, PPIL2, FOXL2, UPF1, KAT5, SEPTIN2, PAGR1, COPS2, GCN1, CFDP1, RPS19BP1,
GTF3C1, UQCRC2, PDE12, RPL28, UQCRFS1, SRP9, RPF2, NPIPB6, GPHRA, CENPP, ZNF317, ACTR1B, H3C2, PPP2R3C, CLK2, PDPK1, SPTSSA, C9orf78, STAT5A, CDC40, COG1, RNF20, OLFML3, HOXC10, ZNF442,
SEC16A, MED24, INTS8, ABCG1, OR7D4, UBQLN4, DDX39B, EPOP, DOLPP1, DDX1, RPL41, PTPN11, GFM1, SEC61G, ACTG1, NUBP2, PPIA, INO80, EXT1, DPH6, MFN2, EXOC3, COG2, BCS1L, UFSP2,
NDUFA2, ATP5F1C, KRT10, SRP19, FCGR1BP, XRCC5, COX15, ZFC3H1, MRPL13, RCC1L, HMGA1, PSME1, RBM18, UQCRH, LCE1C, MTG1, ZNHIT6, DPM3, FBXO42, NFKBIE, CHTF18, CBX1, CTPS1, EDC4, FBXW11,
HNRNPA0, RBBP8, TAF1B, SRF, ALG1L1P, PSD4, CIP2A, GATC, WARS2, CRIPTO, SMNDC1, RIF1, DIMT1, ZNF763, GOLGA6L10, SCNM1, TRUB2, RPL7L1, CENPX, AURKAIP1, DDX21, PUM1, MRPL50, TIMM22, IFITM2,
H3-3A, ORC5, MRPS25, TAF13, PTP4A2, DDN, SMC6, CENPT, EMC7, DHX36, MYO1H, TIMCC, FOSL1, IFITM3, ADRM1, ATP10B, GEMIN2, NBAS, TRIT1, PDCD7, EAF1, NOPCHAP1, SETD2, NUP54, SRPRB,
NDUFS2, PFDN4, MTRNR2L8, DDX46, ARPC3, MIS12, NDUFS8, TMEM127, LIG3, TFIP11, MRPS27, MRPS35, WDR26, NPEPPS, YBX1, VPS29, ZNG1E, OXSM, EMC1, ZNF468, KDM8, NSA2, ICE2, STX18, VCPIP1,
PSMC4, TMSB10, PTBP1, TBCE, RAC1, ZNF622, SDHC, ING3, NOC2L, TSLIG3B, ZNF254, ALG8, DHX9, UQCRC1, MRPS30, EHMT1, SLC25A26, USP37, CCDC74B, NDUFA6, MRPL2, PLRG1, LSM6, ARID3A, PNKD,
NPM3, SMARCA5, RPL36AL, ELOA3BP, HSPA1B, PPA2, APC, ANKRD49, PPIL1, KANSL1, TRMT10C, ERCC3, FRG2, MED10, PMM2, RNF8, SARNP, C19orf53, NDUFA11, NUP153, YAE1, PABIR1, SMUG1, PAF1, OR2A4,
ZACN, BIRC6, COX5B, C1orf74, CSDE1, MANF, DXO, ARF1, PRDM10, RAD1, ZWINT, HS6ST1, RBM34, ODR4, USE1, RHOQ, BRCA2, LTB4R2, MOG, OXA1L, FANCM, ZFR, KIF20A, RMI2, OR2T29,
RPS21, SYVN1, ISG15, UTP25, SDHD, RNF40, UBR5, NUMA1, OR2T3, DDRGK1, RPE, PRELID3B, ACACA, CARS2, CS, SLC25A10, ALG12, GATAD2A, COQ2, MINDY1, YEATS2, CTU1, TIMM29, ICE1, NCOA4,
LSM14A, KIF18A, INTS2, UQCC2, CHMP1A, RBM4, RPAP3, WDR73, PNN, DARS2, NBEAL1, NASP, RAC3, CWF19L2, MSRB1, MTERF4, H1-2, ZFP1, PPIH, MKNK1, WBP1L, COG4, LAMTOR3, KIFC2, RRP9,
PLEKHN1, TTK, GTF3C3, VPS37A, MGAT1, CTNND1, CIT, NT5C, OR7A10, ARF4, TMEM97, COQ5, GPAT2, CXXC1, FAAP20, DPM1, NSUN4, KRTAP4-7, CIART, BRMS1, MRPS31, MRM2, PPIAL4D, CCT8, USP17L5,
ASB4, PNISR, ARGFX, EEFSEC, SNRPB2, SRPRA, MICALL1, PAXIP1, MRPS18A, LIN54, ANKRD52, ACD, GEMIN7, H2AC6, KIF14, IMPDH2, TIMM44, SCO1, DYNLL1, FDPS, CTR9, ITGB7, ZNF638, UBE2D3, HAUS8,
UBE2Z, PPIAL4A, KCTD10, MAX, SNAP23, RTEL1, GON4L, NPIPA5, PPAN-P2RY11, CPOX, SERBP1, COX5A, TXNDC17, B4GALT7, VEZT, COX18, RFC4, ZNF407, SMG7, RHPN1, PRKRIP1, PSME3, H2BC3, BHMT2, UQCRQ,
SRRM2, ZNF367, OR2T2, NSMCE2, LURAP1L, ISG20L2, RPS10, GPR179, EIF4G1, SETDB1, RMND5A, GET3, ABHD11, PLEKHG3, TCERG1, HAPLN2, RINT1, NPB, THAP12, DAP3, NUP42, H3-3B, TFB1M, ATP6V1H, GTF2H3,
MRPL54, GPRIN2, TFAP4, NUCB1, CENPE, FAM120A2P, GMNN, H4C15, ZZZ3, TRMT61A, SKP1, EEF1E1, MKRN1, DPH7, UNC50, POC1A, OR2T5, HAUS3, MRPL51, NELFE, C8orf33, MED23, ETFB, PIK3R4, MAPRE1,
RBX1, CNOT9, RPP38, SLC7A5, FAM229A, PSMD9, GTF2H2, INTS12, VPS72, PPP2CA, HLA-A, SLC35E2A, RITA1, NDUFAF7, TIMM9, WDR25, TIAL1, SLC7A8, BORCS8, WDR4, GLMN, PISD, SDAD1, KHDC4, LSM12,
DIPK1A, NAA20, FGFR1, SMARCB1, TNNT2, BAG6, ARRB1, XTBD1, ATP6V1C1, SLBP, KMT5A, TOR2A, USP18, MRPL44, ATG9A, RPIA, PIK3R2, MIEN1, COPS9, TVP23C, SET, PTTG1, COA6, HAX1, RNF14,
EIF4B, RAD52, JMJD6, AATF, GGNBP2, NUDCD3, SP1, DHX16, PA2G4, CMKLR1, STUB1, ANAPC7, PRUNE1, MSL1, DDX52, USP19, GPATCH1, PI4KB, KLF7, ATP6V1D, VPS35, PIP5K1A, ANKRD11, AAAS, E4F1,
ZNHIT1, SYT1, IPO5, NAF1, SPDYE2, AKIRIN1, ETV7, MIOS, INTS10, MCAT, H2BC14, ARL4D, CAP1, TUSC2, TMEM170B, NKX2-5, COA3, IBA57, PDCD5, RGP1, DRG1, TMEM184A, PRRC2C, PRODH, LSM10,
HID1, DEK, KHDRBS1, NEMF, BRIP1, OBP2A, BUB1, ERBB2, TRIM49C, CHKA, TAF6L, COP1, CLUH, STXBP1, SLC16A5, RCOR1, FNTA, PPY, DDI2, TGIF2-RAB5IF

Screen: Cell-essential genes in ESS-1
To identify gene hits at an FDR < 0.05, ORCS estimated FDRs for the CERES Avana dataset using customized gold-standard positive and negative sets of genes. The custom positive set included genes essential in at least 90% of cell lines in both the CERES Avana dataset (PMID:29083409) and the 10 lines included in Bertomeu et al. (PMID:29038160). The custom negative set included genes essential in zero cell lines from one of the two datasets and in <=10% of the other dataset.
Cells: ESS-1 (Endometrial Cancer Cell Line)
Setup: Timecourse, 21 Days
Phenotype: cell proliferation
